Organism: Homo sapiens
Source: Harmonizome dataset CMAP Signatures of Differentially Expressed Genes for Small Molecules
Set type: small molecule perturbation
Association: gene-small molecule associations by differential expression of gene following small molecule perturbation
Measurement: gene expression by microarray

Increased expression (96):
ALOX5AP, MLANA, UTS2, TRPC1, MYLK, HNF4A, PKD1L1-AS1, MTSS2, ABCC3, ZFPL1, CEACAM5, MARK4, FGF1, SMPD1, PHTF2, TPMT, KRT15, CRYBG2, DCBLD2, CSTF2T, SPTB, EEF2KMT, HOXB6, COPG2IT1, SMAD6,
LRRFIP1, UBE4B, ZCCHC4, ATXN2L, SMCP, FGFR3, CHST1, PSMD5, FSHB, NOD2, SPDEF, CLCN6, GPATCH4, SNCG, RUNX1, C8B, POU1F1, CTIF, TESMIN, ZFP64, PODNL1, BIRC7, PAX2, OGA, PYY,
PCDHB12, BICDL1, MYL10, MAPRE3, FNDC3A, PHLDB1, SPON1, ITGB6, RGS12, TNFRSF25, EPB41, ADM2, IFIH1, CYP3A5, PDGFD, PDE10A, GRM8, ESR1, TMOD1, CYP2A6, MFGE8, ASPN, DYRK1A, MUC5B, EPHB1,
RAB40AL, SNAP23, ARHGAP1, MID1, CHRNG, MARK2, TPP1, ACP3, TMEM63A, BIRC3, TJAP1, PKP2, PRKD1, CR1, PMFBP1, NRL, DLX2, RAPGEF5, KIF25-AS1, CBFA2T2, FANCA

Decreased expression (99):
A4GALT, ACADS, ADCY7, ADM, ALKBH4, ALS2CL, ANXA2P3, ARID3B, B3GNT3, BTF3P12, C8ORF60, CACNA1H, CALCOCO1, CAMK4, CBL, CCDC85C, CD83, CES3, CNTN1, DDX51, DGAT1, DNMT3A, DSCAM, DUSP2, EMSY,
ERCC4, ERN2, EXOC6B, FAM120C, FAM131A, FARP2, FBXL2, FGD1, FLJ11710, GABRR2, GFI1, GPATCH3, GUSBP3, H1-3, H2BC14, H4C1, HIVEP3, JMJD4, KCNN4, KIF13B, KLF2, KREMEN2, LAX1, LINC03124, LY6G6C,
LYPD3, MPP3, MRPL52, MTCP1, MYO1F, N4BP3, NIPAL2, OLFML3, OR2F1, PACS1, PARD6A, PER3, PIGZ, PLA2G4C, PLEKHG6, PLEKHO2, PRODH, PROS1, PTPRCAP, PYHIN1, RASL11B, RFPL1S, RPL10L, SECTM1, SKI,
SLC16A10, SLC38A12, SLC9A8, SLPI, SPACA9, SPTBN2, STEEP1, STMN3, STON1, TAOK1, TBKBP1, TMC5, TMEM242, TNS2, TRIM36, TRMT13, TSGA10, WFDC2, XYLT2, YY2, ZNF10, ZNF324, ZNF623, ZNF76

Set: piroxicam-2252
